Organism: Homo sapiens
Source: Harmonizome dataset CM4AI KOLF21J CRISPRi Gene Perturbation Atlas
Set type: gene perturbation
Association: gene-gene perturbation associations by differential expression of gene A following perturbation of gene B
Measurement: gene expression by RNA-seq

Increased expression (229):
CTRC, TKTL1, GRIA2, ASPA, GPR26, MYOM3, LYNX1, ANKRD34A, FAM221B, PTGFR, FSCN2, SLC25A41, PEAR1, NOD2, ALOX15, SPAM1, SPINK6, PPBP, TRIM15, MUC6, UGT1A8, PCDHB9, SLC35G5, SOX14, SLC28A2,
PSCA, SNAI2, EBI3, GRM6, NPR3, KRTAP13-2, ZC2HC1B, ICAM4, LPO, CEACAM20, SERPINC1, SCIN, FGF9, FGF7, TMEM89, CCDC38, NPIPA8, GRIN2C, AVP, LGALS2, HMX3, MAP2K3, CFAP54, FGF5, ANGPTL7,
SLC26A1, ADAMTSL4-AS2, ERVW-1, HAO2, GBP6, GBP3, ALX1, PDF, C20orf202, SLC1A2, CIMIP2B, MYZAP, GOLGA6L7, H2BC1, H1-6, SAXO4, SMIM45, LHFPL7, CFAP276, MPIG6B, JAML, LORICRIN, CPHXL2, TMEM275, PWWP3B,
IFIT1B, DOK7, TMEM229B, LIPK, TAS2R31, FPR1, CES3, PIGZ, ABCC9, SOX1, FGF21, MAP3K7CL, MAP1LC3C, MIA, RASAL3, OR52E5, DYNLRB2, GATA1, CLEC6A, DYNAP, ASIC4, FGFBP2, OOSP1, SASH3, TACR2,
NPAP1, GPR12, COX7B2, MS4A8, PPP1R14D, SLC22A24, ZEB1, SPATA9, HLA-DQA2, PRR36, ITGA10, CASQ2, CDH12, SV2B, TNR, SYNE3, DCLK3, CYP1A1, TIGD3, CAMK2A, NPFFR1, C16orf78, OCM, CFAP61, PLCL1,
NYX, MYADML2, CASQ1, LMX1B, PPP1R27, LRRN4, TTC24, ADRA2A, GOLGA8K, TCAP, RGS4, SLC4A1, KLF1, AMN, PLD2, OTOP1, F13B, UBXN10, NCR3, LHX2, CFP, ACTR3C, TMPRSS15, SLFN12L, GRAP2,
NUTM2A, LAMP3, TMPRSS13, RERGL, CHRM4, TSPAN32, BPIFA3, PCDHGB1, DNAJB8, MAPK11, KRTAP5-11, TCEA3, CEBPE, TGM1, ENDOU, NPPA, PRR15L, FRMPD2, CNTF, MST1, MYH2, FAM186B, REC8, SDR42E2, DDX24,
COPS9, NBPF26, ZNF428, SEPHS2, DRC4, ZDHHC19, RCC2, CFAP157, SLC1A4, TNS4, FGF23, ZNF141, DST, INTS6, AKAP14, MT1M, NSMCE1, S100Z, RLN1, ASB13, SMYD5, GJC3, SORBS2, CTH, BCL2L2,
BCL2L14, PFKFB2, TMEM150A, KIAA1143, PIGS, EXO5, ARL3, NDST2, CTDSPL, DENND11, MCMDC2, LRP2, FBXO16, MOXD1, PABPC4L, EDC3, TMEM86A, SLC4A2, SFRP4, ZNF804A, SGCZ, NEMF, TECPR2, WDFY1, TRIM22,
SLC39A10, NT5DC1, NUFIP2, KLRG1

Decreased expression (104):
- BPGM (bisphosphoglycerate mutase)
- EDAR (ectodysplasin A receptor)
- NPNT (nephronectin)
- SPON2 (spondin 2)
- LEF1 (lymphoid enhancer binding factor 1)
- TMEM88 (transmembrane protein 88)
- RUNX3 (RUNX family transcription factor 3)
- C1QTNF2 (C1q and TNF related 2)
- ADRA1D (adrenoceptor alpha 1D)
- S100B (S100 calcium binding protein B)
- RHOXF2 (Rhox homeobox family member 2)
- SCRG1 (stimulator of chondrogenesis 1)
- PPARG (peroxisome proliferator activated receptor gamma)
- MUC1 (mucin 1, cell surface associated)
- SERPINE1 (serpin family E member 1)
- PDE6C (phosphodiesterase 6C)
- SLC23A1 (solute carrier family 23 member 1)
- ANGPT4 (angiopoietin 4)
- ZDHHC17 (zDHHC palmitoyltransferase 17)
- RPS6KA5 (ribosomal protein S6 kinase A5)
- TMEM229A (transmembrane protein 229A)
- TMC8 (transmembrane channel like 8)
- ARHGAP20 (Rho GTPase activating protein 20)
- PRDM7 (PR/SET domain 7)
- BCO1 (beta-carotene oxygenase 1)
- IL1A (interleukin 1 alpha)
- MTUS1 (microtubule associated scaffold protein 1)
- PCDHGA9 (protocadherin gamma subfamily A, 9)
- EPHA10 (EPH receptor A10)
- BGN (biglycan)
- TMEM150B (transmembrane protein 150B)
- LSMEM1 (leucine rich single-pass membrane protein 1)
- TP63 (tumor protein p63)
- ALOXE3 (arachidonate epidermal lipoxygenase 3)
- EFCAB12 (EF-hand calcium binding domain 12)
- TMEM272 (transmembrane protein 272)
- PLA2G2C (phospholipase A2 group IIC)
- EQTN (equatorin)
- TPRA1 (transmembrane protein adipocyte associated 1)
- TTC21A (tetratricopeptide repeat domain 21A)
- FSTL3 (follistatin like 3)
- NAT9 (N-acetyltransferase 9)
- C3orf52 (chromosome 3 open reading frame 52)
- EXOC6 (exocyst complex component 6)
- GTF2IRD2B (GTF2I repeat domain containing 2B)
- SUMO3 (small ubiquitin like modifier 3)
- ZNF407 (zinc finger protein 407)
- AXIN2 (axin 2)
- HSPA2 (heat shock protein family A (Hsp70) member 2)
- TPM2 (tropomyosin 2)
- TOMM70 (translocase of outer mitochondrial membrane 70)
- STARD5 (StAR related lipid transfer domain containing 5)
- NDUFAF2 (NADH:ubiquinone oxidoreductase complex assembly factor 2)
- ACTR3 (actin related protein 3)
- DISP1 (dispatched RND transporter family member 1)
- GART (phosphoribosylglycinamide formyltransferase, phosphoribosylglycinamide synthetase, phosphoribosylaminoimidazole synthetase)
- DNAJC28 (DnaJ heat shock protein family (Hsp40) member C28)
- CENPC (centromere protein C)
- KPNA7 (karyopherin subunit alpha 7)
- ADORA1 (adenosine A1 receptor)
- ATF2 (activating transcription factor 2)
- ABRAXAS1 (abraxas 1, BRCA1 A complex subunit)
- SDHAF2 (succinate dehydrogenase complex assembly factor 2)
- ATOSB (atos homolog B)
- RPUSD4 (RNA pseudouridine synthase D4)
- NDUFA7 (NADH:ubiquinone oxidoreductase subunit A7)
- TSC22D3 (TSC22 domain family member 3)
- LMNA (lamin A/C)
- C1R (complement C1r)
- FAM229A (family with sequence similarity 229 member A)
- CALCRL (calcitonin receptor like receptor)
- EPHX4 (epoxide hydrolase 4)
- KCNK17 (potassium two pore domain channel subfamily K member 17)
- PLCXD1 (phosphatidylinositol specific phospholipase C X domain containing 1)
- MAPRE2 (microtubule associated protein RP/EB family member 2)
- RSL24D1 (ribosomal L24 domain containing 1)
- FBXO48 (F-box protein 48)
- CLCN7 (Cl-/H+ antiporter 7)
- AP1M2 (adaptor related protein complex 1 subunit mu 2)
- PPP1R35 (protein phosphatase 1 regulatory subunit 35)
- ADRA1A (adrenoceptor alpha 1A)
- ADAMTS4 (ADAM metallopeptidase with thrombospondin type 1 motif 4)
- CFAP44 (cilia and flagella associated protein 44)
- H2BC17 (H2B clustered histone 17)
- TMEM278 (transmembrane protein 278)
- PLCXD3 (phosphatidylinositol specific phospholipase C X domain containing 3)
- KCNAB1 (potassium voltage-gated channel subfamily A regulatory beta subunit 1)
- PRKAA1 (protein kinase AMP-activated catalytic subunit alpha 1)
- SERPINF1 (serpin family F member 1)
- H2BC10 (H2B clustered histone 10)
- SLC35F1 (solute carrier family 35 member F1)
- SYPL2 (synaptophysin like 2)
- UBR7 (ubiquitin protein ligase E3 component n-recognin 7)
- CREBZF (CREB/ATF bZIP transcription factor)
- HSD17B6 (hydroxysteroid 17-beta dehydrogenase 6)
- UCK2 (uridine-cytidine kinase 2)
- HINT1 (histidine triad nucleotide binding protein 1)
- SULT1A1 (sulfotransferase family 1A member 1)
- CARMIL1 (capping protein regulator and myosin 1 linker 1)
- RADIL (Rap associating with DIL domain)
- RIDA (reactive intermediate imine deaminase A)
- CERCAM (cerebral endothelial cell adhesion molecule)
- SLC44A5 (solute carrier family 44 member 5)
- KIF14 (kinesin family member 14)

Gene list: SHOC1
shortage in chiasmata 1 (NCBI Entrez Gene Database, 158401)
